Set: Pinometostat
Species: Homo sapiens
Database: Enrichr library Proteomics Drug Atlas 2023
Set type: proteins whose abundance changes after treatment with a compound
Resource: https://www.nature.com/articles/s41587-022-01539-0

Up-regulated or higher (141):
SREBF2 FTL COL11A1 FCHSD2 POLR1D CMC1 ZNF700 ARMCX5 FAM193B UHMK1 SPATA2 FAR1 LSM3 RNF145 SLC49A4 CIPC SAMD4A MYH13 ZNF428 FBXO31 IFITM3 SLC26A6 FUNDC1 PRMT6 CCNF
TPM1 TMEM248 USP37 ZWINT ATXN1L USP53 APOB DUSP14 GEN1 RCN2 ABCC9 PIGH PAK5 AGTPBP1 SATB2 TMEM200A SRSF8 PLPP3 TROAP ZNF296 PRIMPOL MAFF SMN1 TMEM129 SEMA7A
TTPA SPATA33 OBSL1 SLC71A2 MARCHF7 TMEM102 B3GALNT1 WNT10B ARHGEF4 PTPRB MID2 BORCS6 SLC25A23 FAM110A CYP1A1 FGF2 FBRSL1 REXO5 TIGD5 BLZF1 DEPDC1 TPM3 GABPB2 E2F2 SOX13
ATP9A FOXM1 SDHAF4 PEF1 DOLPP1 TAPT1 SF3B4 SNAP91 BBS4 TSPAN3 TFCP2L1 SF1 BRD8 KIAA0825 CDC25B FAM120C COX7A2 RAD51AP1 TEP1 TMEM9 EIF1AD WDR25 COQ10B ENC1 CACNB3
ANKRD40 NCOA4 CD63 SLC38A5 GJB3 F3 BDNF XIRP2 FAM171B SOCS7 ANKRD36 KMT5B SYDE2 FOSL1 CACNA1E SHROOM1 PTMA REV1 KCTD12 GJC1 PHF13 POLR2I LEPROTL1 TBX3 MAZ
FAM221A RAET1G ZMYND19 ACAP3 FRMPD1 TPM4 SYTL4 MYO7B ZNF142 PLEKHA8 SH3BP5 PLEKHG2 TMEM177 TFAP4 PPP1R26 RWDD2A

Down-regulated or lower (144):
PPT1, VMP1, GLRX, IGFBP3, CPLANE1, ERICH5, GPN2, LIN7A, ZDHHC18, ACTR1B, SCAND1, RPL37A, HRH1, ARL15, IQCB1, XTBD1, RPE, ZNF8, RHOQ, RAD52, APOE, EPB41L5, PREX1, TMSB10, GNAI2,
MKS1, OSBPL7, LIPA, C7, HOMEZ, COL17A1, MLH3, RRAGC, DEF8, ASAH1, HMCN1, MAPDA, QTMAN, ESYT2, NME6, MACF1, USP31, RBM41, ZNF76, ACE, FBXO46, ZFPM1, FSD1L, APC, B4GALT4,
MAT1A, ERH, ATP5PF, ADAMTS7, MAP2K5, ZFP1, PPCDC, KIF27, CDK18, SEC61A1, FAM171A2, TPST2, CABLES1, TOX2, VAMP8, KMT2B, HDDC3, ETNK2, TMC4, SLC30A6, PCYT1B, SPCS1, NAAA, WIPI1, B9D1,
NDUFB8, OASL, SUFU, HEMK1, ZNF532, S100A14, TMEM67, TTC39A, BCLAF3, SLC20A2, FAM161A, AP1S2, BLOC1S2, AGPAT1, NAXE, LYPLA2, HBA1, ADIRF, XBP1, LRP10, TCAIM, HACD2, GSTA1, PBLD, DEAF1,
FBXO33, TMEM134, SPRED2, PXMP4, TPST1, DBI, SLC67A1, TMEM14C, PHYKPL, ZMYM5, CREG1, KLF5, HMGB2, SLC35E1, JRKL, INAVA, TSN, TST, PPP2R3A, ALG12, SET, PKM, TMEM231, IGFBP5, CALHM2,
F13A1, BPTF, PLA2G6, LPGAT1, CFAP410, CETN1, PAQR7, ABHD3, FKBP1A, FIZ1, GATC, MR1, ELK4, MXRA7, RRAGD, YBX3, DHRS11, DNAH6, ZNF691
